myricetin-4170
Homo sapiens, Harmonizome dataset CMAP Signatures of Differentially Expressed Genes for Small Molecules

Set type: small molecule perturbation
Association: gene-small molecule associations by differential expression of gene following small molecule perturbation
Measurement: gene expression by microarray

Increased expression (100):
ABCC3, ABI2, ACP3, ADAMTSL3, AGGF1, AKAP7, AKAP8L, ALDH2, ARSD, ATAT1, ATP10B, ATP2B2, CA5B, CACNA1H, CACNA1I, CACNB1, CAV3, CFDP1, CHRNB2, COL4A3, COL5A2, COL7A1, CRYGD, CYP2C19, DCTN2,
DEPP1, DGKQ, FABP3, FHL1, FTCD, GBP1, GFER, GPLD1, GPR143, GPR22, HPGDS, JMJD6, KANSL3, KCNJ5, KCNS1, KHK, KIR2DS1, KLF15, KLF6, KMT2A, LBP, LMX1B, LSP1, LYZL6, MARK4,
MAS1, MBD2, MC5R, MEG3, MMP20, MPL, MS4A12, MTMR3, MYO1D, MYOC, NCLN, NDUFA2, NEUROD2, NIPAL3, NTF3, NTRK2, NUDT7, NUP188, PCNX2, PDZD2, PEAK1, POFUT1, PPP2R2B, PTGER3, RB1,
RGS12, RNASE1, RRBP1, RUNX1, S100A8, SEMA6A, SH2D3A, SHFL, SKAP1, SLC30A3, SPTBN5, STARD8, STAT4, STK24, STUM, TAAR5, THBS1, TSC22D2, TUBA4B, UCP1, URB1, ZFP36L1, ZNF155, ZNF280A, ZNF639

Decreased expression (98):
ACKR5, ADAMTS5, ADM, ADORA3, AHNAK2, AP1S1, ATG10, B3GNT4, C11orf21, C1orf54, CAMK1, CAMK4, CBX7, CD34, CD8A, CDH18, CHRNA2, CHRNA6, COPG2IT1, CSF1R, CUZD1, CYP4F2, DNAH17, EN1, ERCC2,
FADS2, FLJ22184, FSCN3, GATA4, GFI1, GIT1, GPR27, HCG4, HSPB6, IFI6, INPP5J, IVL, KCNMB1, KCNN2, KIAA0319L, KIF13A, KREMEN2, LHX3, LINC01587, LOC390998, LTC4S, MAGEB2, MAST3, MMP3, MTCP1,
N4BP2L2-IT2, NEUROD1, NIPSNAP3B, NOS1AP, NPY6RP, OR12D2, PIM2, PIPOX, PITPNM1, PLA2G2A, PLA2G4C, PLEKHA2, PMCH, PPARG, PSG4, PTPRM, RAD54L2, REM1, RND1, RNF126P1, RNF32, RORC, RPS4Y1, SAMD9, SCN10A,
SLC16A4, SLC66A1, SLC7A9, SLCO2A1, SLPI, SNCAIP, SPINK5, STAB2, TAOK1, TBX19, TCN1, TEX14, TRAIP, TRAPPC14, TRIM68, TSNAXIP1, UPK2, VEZT, VN1R1, VPREB3, WNT16, ZNF446, ZNF76
